Set: CPC001 VCAP 24H-bd 1008 dihydrobromide-10.0
Species: Homo sapiens
Database: Enrichr library LINCS L1000 Chem Pert
Set type: genes differentially expressed after treatment with a drug or compound
Resource: https://clue.io/

Up-regulated or higher (13):
ADCY2, APEH, ARHGAP35, CA12, CDC14B, CPNE6, DHRS2, DSG2, EPHA3, HEATR1, JADE2, OTOF, RETREG2

Down-regulated or lower (18):
ATF5, CEP170, INTS9, PPP1R14B, HSPA13, CALHM2, ZNF821, ZNF83, MSX1, MYO1F, PRKCI, LDB3, HTR5A, RPA1, NCR1, RREB1, TBC1D1, DTX2
